Screen: Cell-essential genes in HCC1187
Species: Homo sapiens
Database: BioGRID ORCS
Description: Genes with a Scaled Bayesian Factor (BF) greater than 0 were identified as fitness genes (hits) for this cell line in this CRISPR screen. The modified BAGEL analysis computed gene-level BFs by the sgRNAs by averaging them instead of summing them. A 5% FDR threshold was used.
Cells: HCC1187 (Breast Cancer Cell Line)
Setup: Timecourse, 14 Days
Phenotype: cell proliferation
Library: Human CRISPR Library v.1.1 (CRISPRn, knockout, Cas9)
Format: Pool, negative selection
Genes scored: 17995
Analysis: BAGEL
Hit criterion: Score.1 (Bayes Factor) > 0.0
Study: Behan FM (2019), PMID 30971826

Hits (1308):
GYPE, H2BC15, DHFR, SKAP2, PRELID1, RPS19, CCT4, RPL19, POLR2C, SPC24, THOC2, USP39, EIF4A3, PLK1, PRPF19, XAB2, VPS25, UBL5, POLR1F, SNRPG, SNRPF, SNRPE, SNRPD3, SNRPA1, SF3B5,
SF3B3, RPSA, RPS7, RPS4X, RPS3, RPS28, RPS21, RPS18, RPS12, RPL8, RPL5, RPL37A, RPL34, RPL31, RPL3, RPL24, RPL21, RPL18A, RPL15, RPA3, RPA1, RGPD6, RBX1, RAN, PSMA6,
PSMA5, PSMA3, PRPF38A, POLR2K, PHF5A, ORC6, SNU13, NEDD8, MAD2L1, LSM5, LRR1, HSPA9, H2BC9, H2BC7, H2BC3, FAM86B1, ELL, CDC27, BCL2L2-PABPN1, BANF1, AURKB, KIF23, SRSF3, NAA50, CSNK1A1,
CCT3, GTPBP4, RPL23, POLR2B, RPS23, RPLP1, DDX56, POLR2A, PHB2, RPL13, CSE1L, RPS15A, HEATR1, ATP6V0C, RPL7L1, CCT6A, RPS20, PSMD12, SRBD1, ATP6V0D1, ELOC, YBX1, RPS29, DARS1, RPL11,
PSMB6, NSL1, RBM39, CDC7, DDX5, DNM2, ALYREF, SOD1, PSMC4, GTF2B, PHB1, RAD51, NPIPA5, CCNB1, TICRR, WDR33, UBE2I, DYNC1I2, SARS1, PMF1, WDR77, RPLP2, ESPL1, NSA2, MCM7,
ANAPC10, NUP155, MAT2A, UPF2, RBMX, SPC25, DTYMK, ACO2, PPIL2, SNRPD1, POLR2F, GPN2, CENPM, NIP7, PPWD1, CENPC, SRP54, RPL6, BIRC5, ATP6V1A, PRELID3B, POLR2G, CDC45, NCAPG, PRPF31,
YJU2, SF1, CWC22, KIF18A, PSMB3, CTDP1, COPS6, CDK1, SF3B6, UBE2M, CPSF3, RPS11, IARS1, POLR3B, DHDDS, EIF3D, EFTUD2, RPS15, ISY1, NOP16, TYMS, RANGAP1, STX18, TOP2A, NOP58,
ANKLE2, PSMD11, RACGAP1, GNL3, RACK1, XRCC6, CIAO3, EIF3B, WDHD1, WDR74, RPS14, ALG1L1P, TRIM37, COPB2, RPL36, LYRM4, DHX37, LSM2, CENPK, POLR2H, RPL22, RPL27A, DDX54, PMF1-BGLAP, FBXW11,
LCE1E, EIF3F, MED11, POLD1, ALDOA, LARS1, SMAD7, SNRNP25, SMU1, POLR2D, LSM7, TCP1, RUVBL2, CRNKL1, CDC6, CDK11A, FAU, THOC3, PFDN6, CFAP298, NUP50, ACTR10, NIFK, NUTF2, CCNK,
RPL26, CDK9, TTC1, RRN3, BCAS2, MPHOSPH10, SDHC, SKIC8, EIF1AX, H2BC4, TUBGCP4, PSMD3, EIF3A, RPL30, AQR, ERH, MED31, RPL17, ISCU, POLR2E, TOP1, AARS1, IGBP1, ERCC3, DONSON,
RPAP1, SF3A3, XRN1, PSMD6, RPS8, RRM1, IPO11, BCLAF1, MIS12, YARS1, EGR2, H3C13, H2AC14, EEF2, ATR, CDC5L, H2BC21, LSM4, SPDL1, PPIL4, PSMD2, RBMXL1, SRSF1, TMA7, EXOSC2,
CHMP6, SUPT5H, KRTAP5-10, PUF60, PSMA7, WDR43, MAD2L2, MED28, TARS1, PCNA, TTC27, NSF, YRDC, ATP6V1C1, RNPC3, DHX9, NPLOC4, OIP5, MCM2, PAFAH1B1, PRC1, KNL1, EEF1A1, INTS11, PSMB1,
CLP1, NCBP2, AAMP, TUBA1C, GINS2, RPS5, GTF2E1, HNRNPK, PRMT5, THOC5, SDE2, TARDBP, SIN3A, HDAC3, RPL10A, EXOSC9, ARIH1, RPL36A, EIF4E, ENY2, MCM5, ATP6V1B2, DUT, DYNLRB1, EIF6,
SNAPC4, CLTC, CSTF3, NARS1, TUBA1B, KARS1, PNPT1, WDR25, GGTLC2, METTL16, POLR3A, EXOSC7, PPP4C, DDX20, UBA52, RCC1, PRPF4, H2BC11, KCMF1, VCP, EIF4A1, RFC4, LCE5A, PSMC6, TANGO6,
UBTF, CDC123, U2SURP, KAT8, TSR2, SNRPD2, LSG1, SRSF7, UROD, TXNL4A, NUDT21, GMPS, MRPL41, GTF2E2, FKBP1A, INCENP, EIF2B4, SPOUT1, ATP5F1A, SCFD1, GEMIN5, SRSF2, HAUS1, CENPW, RPS9,
PSMA1, PCYT1A, CNOT7, MICOS10, USP17L5, TXNL4B, BUB3, MAK16, PTPN23, CHEK1, SLU7, NRDE2, SEC13, POLA2, ZBTB35, CHMP2A, SART3, ABCE1, LCE1A, PSMC3, EIF2S3, RPL18, ZNHIT2, WDR75, NUP88,
NLE1, CCT2, EXOSC6, SNRNP27, CPSF2, GRPEL1, LSM3, KANSL3, RPL27, CDC26, INTS9, ECT2, DHX8, MCM6, PTPN11, CDC20, TPX2, EIF3I, DBR1, PSMA2, COPA, RFC5, SRSF11, SUPV3L1, MYC,
SMC4, ADSL, CENPE, PHAX, RRM2, XRCC5, SLC7A6OS, H2AC17, PDCD7, IMP3, SNAPC1, RPL7, MIS18BP1, MED4, SNUPN, PABPN1, COPB1, POLR2L, NAA30, ICE1, RBM22, NAPA, H2AC15, RPLP0, GPX4,
FECH, ELOB, CDT1, SNAP23, PRPF40A, SRP19, CARS1, RPL12, E2F3, RBM25, WEE1, TRMT112, ATP6V1E1, CENPN, MMS22L, PSMA4, WDR46, DHX15, IMP4, CLNS1A, PRIM1, SDAD1, POLR2I, SSX4, TCOF1,
SMARCB1, UTP15, UFD1, CENPA, DHX38, NUP214, TRAPPC1, TUBG1, POLR1C, DNAJA3, CCNA2, LDB1, THOC7, IFITM3, SF3A1, NUS1, VRK1, PRPF38B, RPL23A, AKIRIN2, SNRPB, RAD1, PCBP2, PGD, EIF3CL,
VCY, SUMO2, KRTAP9-2, RASA4B, PRAMEF6, PCBP1, NELFA, TINF2, PELO, BRF2, NDUFB9, SETD1A, HMGCS1, IK, RPL32, RBM27, TBCA, HJURP, PREB, TPR, RPS16, TOP3A, RAD21, LIMS4, MED6,
EIF5B, SUCLA2, CCT7, NEDD1, DDX39B, TOPBP1, SSX1, SF3A2, SNRNP200, RPL13A, NCAPH, AHCTF1, POLR3F, SAR1A, UBB, ABCB7, PMPCA, USP9X, NUF2, PSMG3, CCT8, QARS1, MED27, SPCS3, EXOSC3,
SNW1, PSMD13, MED22, FARSB, DDX10, MRPS34, RAD17, ATP5PB, NMD3, RPL14, HSPA8, RBBP6, PSMB2, NUP58, LONP1, DUXA, NAMPT, FDX2, POLD3, SMG6, CTDNEP1, PSMD14, TLK2, KPNB1, NFS1,
EIF5AL1, DDX18, H2AC16, ATP6AP2, CUL3, DIMT1, UBR4, XPO1, RAD51C, EIF2B2, CRCT1, GINS1, DDB1, RPS13, MRPL34, TFIP11, MASTL, RPL35, CHAF1A, RPS2, RAMAC, LIAS, TMED10, USP37, OPA1,
NUBP1, CNOT3, CDC73, SS18L2, PAM16, PSMD1, SNRNP70, POP5, SAP30BP, TUBB, ATP6V1G1, TPT1, NCBP1, PABPC1, TNPO3, EIF2B5, DNAJB6, CIAO2B, SOD2, UTP4, GTF2A2, SGO1, MYBBP1A, DDX47, BORA,
TACC3, ADAR, PSMB5, UTP20, PRPF8, RSL1D1, POLR3K, SNAPC5, RFC3, SSRP1, NDUFA11, NAA38, CKAP5, VMP1, ATP6V1D, H2BC5, NUP133, SYF2, CHAF1B, RTEL1, YY1, MTBP, RHEB, CRCP, CNEP1R1,
HMGCR, NELFCD, CCDC59, PWP2, DDX41, MRPL10, RRS1, VIRMA, CDC16, TDP2, WDR70, RPS6, POLE2, KRTAP5-6, H2BC13, GSK3B, DHFR2, DDX6, DAP3, INTS8, PGAM4, ATP6V1H, PLRG1, CCT5, WDR12,
UQCRB, EIF5, MRPS18A, TUBGCP6, ZBTB11, SLC25A38, NUP85, EIF1, XPR1, NOP56, CYCS, GNL3L, BUD23, ZNF730, CHTF8, MRPS10, RPS25, U2AF2, CAPZB, UBAP1, NAT10, NSMCE4A, TRAPPC8, DR1, GLRX5,
HAUS3, COX17, CCNH, NDUFB3, MCM3AP, KANSL2, GBF1, POLD2, MDN1, DKC1, SYS1, FIP1L1, SDHB, XRN2, NDUFB10, TUBGCP2, GINS4, BRF1, HIGD2A, PCID2, ZCCHC9, ZNF830, KIN, ECD, UXT,
ANAPC4, USPL1, MED20, MIB1, NGDN, EXOSC8, LUC7L3, FANCD2, ERCC2, DDX52, RPS24, EIF3G, MRPS14, GTF2F2, SRCAP, MCRS1, PAK1IP1, CENATAC, ATP5F1B, BUB1, BRCA1, ZNF705D, TBC1D3F, DIS3, TUT1,
PRMT1, MRPS5, GPKOW, SSX3, PDCD11, GARS1, HNRNPC, LCE1F, MRPS25, PTTG1, EIF4G1, RPS27A, 729574, PRPF6, EIF3C, DENR, NVL, NAPG, GEMIN7, MCM4, NDUFA6, TRAPPC3, MARS2, IPPK, POLE,
TAF1, ANAPC1, CSNK2B, NUP43, MRPS35, DDX27, NOL11, UPF1, H2AJ, HCFC1, MEPCE, RAB28, DCP2, DCTN2, KRR1, MRPS21, DSTN, LSM11, CIT, MTREX, YKT6, RBBP4, RABGGTB, H3-4, RTF2,
HINFP, HSP90B1, CDK12, CIAPIN1, HMGN5, RAE1, LAS1L, DAD1, TBCB, TSG101, PIGC, TIMELESS, SSU72, POLR1B, GPN1, EAPP, HNRNPA2B1, KIF11, BUB1B, EIF2S2, SON, SKP2, ARMC7, RHOQ, PDPK1,
POMP, RNGTT, GEMIN8, ATRIP, EXOSC5, PRKAR1A, CINP, RCL1, ZNF335, U2AF1, SENP6, RBM19, MRPL35, DYNC1H1, MRPS18C, HYDIN, TAF1B, RPL4, TUBGCP3, IRS4, SMC5, PSMB7, FDXR, PPP1CB, PRR13,
CPSF6, BTAF1, PAF1, FBXO5, PDE12, CTCF, SYT15, TUBGCP5, CLSPN, ATP5F1D, TRNT1, SCGB1C1, NOM1, TAF6, SUPT4H1, KRTAP4-11, TMEM183A, ZNF407, NOP14, NKAP, CTR9, RPAIN, POLR3E, TXN, FARSA,
ACTG1, RPL35A, HNRNPA1L2, UBA3, KCTD9, CFHR3, CIAO2A, SF3B2, MED14, KRTAP9-4, SSX2, COG3, RNMT, NELFB, BCCIP, PSMB4, INTS4, KRTAP5-1, RMP64, TIMM13, POLR3C, STARD7, IL9R, RPL26L1, RFC2,
CIAO1, GOLGA6A, CBX3, URI1, TRRAP, BRIX1, SMARCE1, MARS1, CASTOR3P, NARS2, USP8, PNN, KRTAP4-12, CENPT, LTV1, NOL10, CEND1, SRRM1, UBA1, GABPA, ESS2, MRGBP, DNAJA1, DNAJC17, ZNF207,
DEXI, TOMM40, RBM48, ZWINT, REV3L, MRPL46, YIPF5, UROS, FCF1, UPK3BL1, DPH3, PSMC1, ATP5PO, WDR36, AKR1B15, MFAP1, GOSR2, PMPCB, NDUFC2, CMPK1, COG1, XRCC3, MRPL50, EIF4G2, COPZ1,
SLC9B1, NCAPH2, TAF2, MRPL45, INTS1, HNRNPL, TRAPPC11, DDX46, ACTR2, RSL24D1, MRPL57, RPL28, NEK2, BTBD7, SMS, WARS1, MCM10, MED30, MRPL48, RARS1, MZT1, NOC2L, MRPS16, UBA6, PFDN2,
OGT, ATF4, CACTIN, EIF3J, EIF2S1, DHX35, ATP6AP1, HGS, CDCA8, EAF1, SNF8, RBBP5, RINT1, SLC25A5, RPS10, FBL, MRPS22, TBL3, UQCRC1, OTOP1, WFDC13, LTO1, TRAPPC5, H2BC8, NOL12,
FCHO2, SMC3, RBM17, NUP93, ELAC2, NUCLEOLIN, ZNF141, ABCF1, INTS12, SMNDC1, RPA2, BUD31, SLC30A9, NDUFA5, SNAPC3, SLC35B1, EIF2B3, RNF20, ZCRB1, MTRF1L, DDX23, MRPL53, DHX16, TRPM7, ACTB,
MCTS1, OGA, HAUS4, LGALS9, CD46, ARL2, BMS1, SLC16A1, RPS19BP1, NDUFS2, GLRX, INTS2, MED17, SAE1, NUP98, SKA2, WDR3, GGTLC1, RBM28, COA5, EWSR1, NXF1, COX20, STK3, DNM1L,
FOXC1, LIMS3, DNAJC2, TRIAP1, TRIM49D1, SNRNP35, ZC3H8, METTL14, BANP, PNISR, PSMC2, DCTN3, GAK, GCSAML, DDX19A, THRSP, NRF1, TAF7L, RPL7A, IGLON5, ZNG1A, H3C1, GTF3C3, SYMPK, AP3S1,
COPG1, SF3B1, MRPL43, ATP2A2, MED9, ARF4, KANSL1, KRTAP5-11, SPCS2, RILP, LDHA, TRAIP, RRP7A, COQ4, AP2M1, TAF7, CDC23, MRPL11, ALG11, KDM5C, SMC1A, DEFB103B, POLR1H, RPE, CEBPZ,
DNAJC19, POLR1A, TMEM242, NDUFAF1, KRAS, CSNK2A1, RRP12, CDK7, PTMA, BAK1, H2BC12, NOC4L, DSCR4, ST3GAL1, NUP62, COPS2, H4C1, ETFRF1, TGS1, MCM3, YEATS4, WDR5, RPL38, NDUFB4, TRAPPC2,
SRSF10, CHTOP, FANCI, MRPL27, HAUS5, NDUFB7, NCAPD2, PLK4, RABL2A, GTF2IRD2, KIDINS220, DDX21, SMARCA5, IDI1, RPP38, MRPS33, COG8, SFR1, NSMCE3, STRADB, PCF11, SRSF6, RBM14, ABHD17A, COX7C,
TM9SF2, BARD1, SACM1L, EBNA1BP2, CDC42, NXF2, FAAP24, RASA4, INTS3, TCEAL7, SPDYE1, SOCS3, UTP11, DYNLT3, GNL2, MED21, KRTAP21-1, POU5F1, SNAPC2, RPAP2, COPS8, CCDC51, KRTAP5-8, JPT1, RALBP1,
FAM32A, ATP5MG, UTP25, RAB6C, ARID4B, SPRTN, APC, EPRS1, KLHL5, NUP160, IMMT, UBE2V1, PPP1R15B, ACTR6, PPIL1, SUDS3, HPF1, VOPP1, TSEN2, ISCA1, CEP55, COX7B, CDC40, POC1A, DDX11,
KRTAP12-4, NDUFAF4, DSN1, OCM2, DDX3X, HIKESHI, UTP18, MYL12A, RFK, CTAG1B, PPIAL4G, BDP1, NUP107, ADH5, EXOSC4, VARS1, SMIM3, RRP15, UQCRQ, RAB6A, AP2S1, GEMIN6, EBPL, HNRNPM, FKBP3,
MCL1, ATP5PD, KIFBP, SNRPB2, POLA1, PRP4K, TM2D3, PRDX3, USP36, MFN2, NOB1, TMA16, GML, RUVBL1, PTMS, BRPF1, MLST8, ATP1A1, TAF10, NDUFA8, TFDP1, YWHAE, EDC4, POLR2M, TOMM20,
RTN4IP1, GUK1, ANAPC5, PPP1R11, CNOT1, GOT2, FNBP4, BAMBI, CHERP, SF3B4, COPS5, MRPS11, TOMM22, NUDT4, NDUFB8, ZNF559, UBE2Q1, AFG2B, RPF1, ZNG1C, RBBP8, DAP, SVBP, NPL, ZNF69,
GTF2IRD2B, MCPH1, ENSA, PNO1, IFNA21, CHCHD4, CDADC1, ATP5PF, PISD, HAPLN2, WAPL, IRF2, RIMBP3B, VN1R1, EDF1, NDUFS1, DPPA3, PHF20, TAF5, YWHAZ, DDOST, NUP205, SPRR1B, FAR2, SBNO1,
PDSS1, SSB, PDRG1, USP10, TIMM9, STX5, ARGLU1, KAT2A
